sulindac-1857
Homo sapiens, Harmonizome dataset CMAP Signatures of Differentially Expressed Genes for Small Molecules

Set type: small molecule perturbation
Association: gene-small molecule associations by differential expression of gene following small molecule perturbation
Measurement: gene expression by microarray

Increased expression (98):
ABCA7 ABCD4 ACADS AMT APC ARG1 ASGR2 B4GALT4 BAZ1B CA12 CAMKK2 CDK20 CEACAM3 CENPO CHAT CREBZF CSF2RA CTSO CYP1B1 DAPK1 DGAT1 DSPP DUS4L EIF4G2 FASLG
FBXO41 FNTB FUZ GABRB2 GNL3L GRIK5 HCFC1R1 HIGD2A HLCS HOXA1 HOXC8 HYI IFT54 IL27RA ITGB1BP1 ITGB4 KIAA0513 KRIT1 LILRB2 LIME1 LINC00115 LOC729164 MAGED2 MAZ MID2
MIIP MIR22HG MMP3 MRPS12 MYO1C NCR2 NEB NOCT OVGP1 PAFAH1B1 PFKFB2 PIK3IP1 PLK4 POLL PRKCI PSMD11 PVR REC8 RPL35A RPL7 RPS14 RPS2 RUNX1 SGSM3 SIGLEC7
SLC39A9 SLC48A1 SMAD6 SMARCA2 SPG21 STAT6 STK4 SYT2 TAF1B TAPBP TCP11L1 TCTN2 THAP3 TIPARP TM2D1 TRIM58 TSC22D4 VN1R1 ZBTB17 ZBTB40 ZNF155 ZNF324 ZNF500

Decreased expression (99):
COX6B1, MBOAT2, CHST2, SERPINE2, BBC3, TRIP10, SIRT6, UBXN6, CRY2, CIC, GPRC5C, VCPKMT, ERMAP, GPR63, PYGB, PRR7, TIMM22, CEL, SLC25A15, ACP3, ZKSCAN3, ZDHHC18, NAA16, PPCS, NECAP1,
CRIP1, PLPPR2, ZDHHC24, OR7E47P, TEDC2, ANKRD36, ZCCHC8, WDR91, C3, GPX4, PFAS, TMEM127, LRFN4, TESC, CRBN, IPO8, MAFB, PSTPIP1, MUM1, WT1-AS, FHIP2B, MACF1, IRF8, DSE, OSGEPL1,
NHERF1, ZDHHC11, ZNF862, DGLUCY, CLUH, AMIGO2, SPAG4, CRADD, CCNJ, SLC29A3, ZNF10, CENPT, TBX19, DTX4, TSR2, NPM3, RHOH, NUS1P3, SNHG20, DYNLT1, ZNF574, RAB5C, LY6E, TAF11, RIGI,
PIAS3, TFEB, MON1B, BCL2L2, ULK1, TTBK2, RHBDF2, SKA1, UPB1, SLC35E3, GDI1, SLC2A6, EPHX1, ADA2, DDT, ECI2, TGS1, SLC17A5, MMP2, DOCK4, RWDD3, PDGFD, NOD1, IFNAR1
